# CPC004 VCAP 6H-selamectin-10.0

Organism: Homo sapiens
Source: Enrichr library LINCS L1000 Chem Pert
Set type: genes differentially expressed after treatment with a drug or compound
Resource: https://clue.io/

Up-regulated or higher (37):
- ALG8 (ALG8 alpha-1,3-glucosyltransferase)
- GRID2 (glutamate ionotropic receptor delta type subunit 2)
- ASMT (acetylserotonin O-methyltransferase)
- ARHGAP35 (Rho GTPase activating protein 35)
- CPS1 (carbamoyl-phosphate synthase 1)
- PPP1R14B (protein phosphatase 1 regulatory inhibitor subunit 14B)
- REX1BD (required for excision 1-B domain containing)
- ITGA7 (integrin subunit alpha 7)
- ABCD3 (ATP binding cassette subfamily D member 3)
- RBM15B (RNA binding motif protein 15B)
- ALDH4A1 (aldehyde dehydrogenase 4 family member A1)
- BLVRA (biliverdin reductase A)
- ADSL (adenylosuccinate lyase)
- ASRGL1 (asparaginase and isoaspartyl peptidase 1)
- ADH5 (alcohol dehydrogenase 5 (class III), chi polypeptide)
- CYP2R1 (cytochrome P450 family 2 subfamily R member 1)
- MAIP1 (matrix AAA peptidase interacting protein 1)
- STX1A (syntaxin 1A)
- GABRA4 (gamma-aminobutyric acid type A receptor subunit alpha4)
- SMYD3 (SET and MYND domain containing 3)
- SLC11A2 (solute carrier family 11 member 2)
- CDC42EP1 (CDC42 effector protein 1)
- ALPK3 (alpha kinase 3)
- IFNA2 (interferon alpha 2)
- ITSN1 (intersectin 1)
- CGRRF1 (cell growth regulator with ring finger domain 1)
- ADCY9 (adenylate cyclase 9)
- ATP8B2 (ATPase phospholipid transporting 8B2)
- CNOT8 (CCR4-NOT transcription complex subunit 8)
- CIB2 (calcium and integrin binding family member 2)
- CASP10 (caspase 10)
- MNAT1 (MNAT1 component of CDK activating kinase)
- CDHR1 (cadherin related family member 1)
- DDB2 (damage specific DNA binding protein 2)
- PAX8 (paired box 8)
- CDC45 (cell division cycle 45)
- ARG2 (arginase 2)

Down-regulated or lower (28):
- ADD3 (adducin 3)
- ZSCAN32 (zinc finger and SCAN domain containing 32)
- HLA-DRA (major histocompatibility complex, class II, DR alpha)
- DPYD (dihydropyrimidine dehydrogenase)
- ARHGEF10 (Rho guanine nucleotide exchange factor 10)
- L1CAM (L1 cell adhesion molecule)
- ADRA1A (adrenoceptor alpha 1A)
- PSORS1C2 (psoriasis susceptibility 1 candidate 2)
- ANKRA2 (ankyrin repeat family A member 2)
- CD93 (CD93 molecule)
- SRCAP (Snf2 related CREBBP activator protein)
- ITCH (itchy E3 ubiquitin protein ligase)
- FGA (fibrinogen alpha chain)
- NRF1 (nuclear respiratory factor 1)
- NPM1 (nucleophosmin 1)
- C6orf62 (chromosome 6 open reading frame 62)
- CCDC86 (coiled-coil domain containing 86)
- ITGA6 (integrin subunit alpha 6)
- PIGF (phosphatidylinositol glycan anchor biosynthesis class F)
- NOTCH1 (notch receptor 1)
- SPEN (spen family transcriptional repressor)
- CPOX (coproporphyrinogen oxidase)
- IL16 (interleukin 16)
- CCKBR (cholecystokinin B receptor)
- ARHGAP28 (Rho GTPase activating protein 28)
- CPNE6 (copine 6)
- IGHM (immunoglobulin heavy constant mu)
- NPR1 (natriuretic peptide receptor 1)
